# Gemcitabine_NCI-H460

Organism: Homo sapiens
Source: Harmonizome dataset Tahoe Therapeutics Tahoe 100M Perturbation Atlas
Set type: drug perturbation
Association: gene-drug perturbation associations by differential expression of gene following drug perturbation
Measurement: gene expression by RNA-seq

Gemcitabine perturbation in NCI-H460 cell line (Tahoe Therapeutics)

Increased expression (100):
GDA, HSP90B1, PDLIM5, MYOF, CYP1B1, SPOCK1, SAMD4A, SQSTM1, DPP10, EEF2, KYNU, ABL2, HERC4, BZW1, SH3KBP1, VIM, CDH13, CANX, EXT1, STC2, HIPK2, FMNL2, TBC1D8, ENO1, LPP,
LDHA, TIPARP, HSP90AA1, HSP90AB1, COL4A5, EEF1A1, NR3C1, NTN4, GADD45A, MDM2, PPP1R15A, ARIH1, CACNA2D3, CD44, COL4A6, PKM, RASAL2, LSAMP, RAPH1, AKAP13, HSPA8, CXCL8, TMEM178B, NPAS2, INTS6,
XYLT1, IGF1R, FTH1, EGFR, TENM3, SMAD3, PHLDA1, AUTS2, CEMIP2, SRRM2, SMOC1, ALDH3A1, TXNRD1, NQO1, CD109, SRGAP1, RPS12, RANBP17, TPT1, CALR, RPL4, INHBA, MB21D2, PCBP2, PDIA4,
HYOU1, TNFAIP3, SVIL, SEPTIN9, PDIA3, GPHN, IQGAP1, RACK1, YWHAG, HNRNPA2B1, PRKCA, ASAP2, SERPINE2, ATXN1, NFE2L2, RPLP0, COL8A1, ZSWIM6, FAT1, TENM2, SOD2, ATP1B1, RPS6, FNIP1, ASCC3

Decreased expression (100):
PDE4D, PTMA, PDE10A, GAPDH, TMSB10, EFNA5, GRAMD1B, LIMCH1, NAMPT, TM4SF1, ZC3HAV1, ELL2, ASPH, COL5A2, SLC2A13, TGFBI, NEK7, CENPF, PM20D1, OGA, NDRG1, RTN4, TFPI, EPB41L3, GBE1,
SLC39A8, TFPI2, TOP2A, RBM39, RGS2, TBXT, RBMS3, PCBP3, RPL35A, NUCKS1, CDH11, LUC7L3, RPS21, PLEKHA5, RPL38, SLC2A3, BASP1, GNAS, PDGFA, MFF, RPLP1, ESYT2, SPAG9, SRGN, NT5C2,
SLF1, KMT2C, RNF19A, PRRC2C, SRPK2, CSGALNACT1, RPL19, ASPM, NRCAM, BRWD3, ERRFI1, ZNF292, AGFG1, MKI67, NAP1L1, NHS, KMT2E, SEMA3A, FAM13A, GREM2, PTGR1, RPL36, CFLAR, PNISR, DOCK4,
FLNB, PITPNC1, GPRIN3, YBX3, GPC6, SLC25A5, CNOT2, ATP1B3, CTNND2, MAP3K2, RPS13, RAI1, SLC25A37, BTAF1, ANLN, PGK1, ERC2, MAP4K4, FNDC3B, RPH3AL, PUM2, CHD1L, RPL9, WDR45B, RPS27A
